Organism: Mus musculus
Source: Enrichr library RNAseq Automatic GEO Signatures Mouse
Set type: genes differentially expressed between conditions of a GEO RNA-seq study

Up-regulated or higher (250):
Abtb2, Adamts14, Adgra3, Ahnak, Aif1l, Ammecr1, Angptl2, Ano6, Anp32b, Anxa1, Anxa2, Apobec3, Arhgap30, Arpc1b, Axl, B2m, Bag3, Bst2, C4b, Calu, Capg, Ccnd1, Ccnd3, Cd276, Cd44,
Cd63, Cd9, Cdc20, Cdk4, Cdkn2a, Cenpa, Cenpf, Cep85, Chd9, Ckap2, Clic1, Clint1, Col11a1, Col11a2, Col16a1, Col2a1, Col9a1, Col9a2, Crtap, Cst6, Dcaf8l, Ddx21, Dhx58, Dnmt1, Dusp6,
Eef1a1, Efs, Eif4ebp1, Emilin1, Emp1, Emp3, Eps8, Erbb3, Ern1, Ezh2, Fbn2, Fgfrl1, Fkbp10, Flna, Foxm1, Frmd8, Gbp2, Gbp3, Gbp6, Gbp7, Gbp9, Gjc3, Glis3, GM10800, Gm12250,
Gm15280, Gm15459, Gpnmb, H2-D1, H2-K1, H2-Q4, H2-T22, H2-T23, Has2, Hdac1, Heatr5a, Helz2, HIST1H2AP, Hmga1, Hmga2, Hmgb2, Ifi213, Ifi35, Ifi47, Ifitm2, Ifitm3, Igtp, Iigp1, Iqgap1, Irf1,
Irf7, Irgm1, Irgm2, Itgb1, Itpripl2, Jpt2, Kpna2, Krt8, Lama4, Lbh, Lgals1, Lgals3, Lgals3bp, Lgals9, Lima1, Lmf2, Ltbr, Lyar, Mcam, Mcm2, Mctp2, Mki67, Moxd1, Msn, Mthfd1l,
Mvp, Myl12a, Nmi, Ncapd2, Neb, Nek2, Nes, Nhsl1, Nme2, Noct, Myc, Nop2, Npm1, Nup155, Oas3, Oasl2, Odc1, Olig2, P4hb, Pabpc1, Parp10, Parp12, Parp14, Parp3, Pcdhgc3,
Pdcd11, Phactr4, Phlda1, Plin2, Plod2, Plp2, Plpp2, Ppfibp1, Ppib, Prc1, Prune1, Psmb8, Psmb9, Psme2, Ptbp1, Ptbp3, Ptma, Ptpn14, Pvr, Qng1, Rack1, Rbms2, Rcc1, Rcn3, Reln,
Rigi, Rlbp1, Rnf144a, Rnf213, Rpl10-ps3, Rpl23, Rpl27, Rpl8, Rplp0, Rps12-ps3, Rps20, Rps26, Rps27a, Rps4x, Rtcb, S100a10, S100a6, S1pr2, Scpep1, Sec61a1, Septin9, Serpina3n, Aig1, Shc4, Sinhcaf,
Skap2, Slc16a3, Slc26a2, Slc2a1, Slc38a6, Slc47a1, Smc2, Smoc1, Socs3, Sox6, Spry1, Stat3, Syngr2, Syt4, Tagln2, Tap1, Tap2, Tapbp, Tars1, Tcf12, Tcim, Tgtp2, Thbs2, Timp1, Tinagl1,
Tmc6, Tnfrsf1a, Top2a, Tpm3-rs7, Tpm4, Tpx2, Traf4, Trib1, Trib3, Trim25, Trim30a, Tspo, Tuba1c, Tubb6, Tulp3, Txn1, Txnrd1, Uaca, Ugdh, Usp18, Vim, Wipf1, Ybx3, Zc3hav1, Zfp773

Down-regulated or lower (250):
6430548M08Rik, Abcc5, Abr, AC152063.15, Acsl6, Adam22, Adam23, Add2, Adora1, Agap2, AI593442, Akap6, Ank2, Ank3, Ap3b2, Apba1, Apbb1, Aplp1, Arhgap32, Arhgap44, Arhgef4, Arhgef9, Arnt2, Atp1a3, Atp1b1,
Atp2b1, Atp2b2, Atp2b4, Atp6v1g2, B3gat1, Bsn, Hpca, Cacnb4, Cadm3, Calm1, Camk2a, Camk2b, Camk2n1, Camk4, Camta1, Cdc42bpa, Cdk17, Cdk5r1, Celf2, Celf4, Celf5, Celsr2, Chd5, Chgb, Chn1,
Chst1, Ckmt1, Clip3, Cnih2, Coro2b, Cplx1, Cplx2, Cracdl, Ctnnd2, Cx3cl1, Dclk1, Ddn, Diras2, Disp2, Dlg2, Dlg4, Dlgap1, Dpp10, Dpp6, Dzank1, Eef1a2, Efr3b, Elavl3, Enc1, Eno2,
Hlf, Faim2, Fam107a, Fam131a, Fam171b, Fbxl16, Fbxw7, Frrs1l, Gabbr1, Gabbr2, Gad1, Glul, Gnao1, Gpm6a, Gpr26, Gprasp1, Gria2, Grin1, Grin2b, Habp4, Hpcal4, Ina, Inka2, Iqsec1, Itpka,
Itpr1, Kalrn, Kcna2, Kcnab2, Kcnb1, Kif1a, Kif5a, Kif5c, Kifc2, Klc1, Klf9, Ldhb, Lynx1, Mal, Map1a, Map7d2, Map9, Mapk10, Mapk8ip2, Mapt, Matk, Mef2c, Mgat3, Mmd, Mobp,
Mrtfb, Mtrnr2l7, Myh10, Myt1l, Napb, Nbea, Ncdn, Ncs1, Ndrg2, Ndrg3, Ndrg4, Nefl, Nefm, Negr1, Nell2, Nptxr, Nrsn1, Nrxn3, Nsf, Nsg2, Nsmf, Ntm, Ntrk2, Ntrk3, Olfm1,
Pacsin1, Pbx1, Pcsk2, Pgm2l1, Phf24, Pi4ka, Pitpnm2, Plcb1, Ppp1r9a, Ppp2r2c, Ppp3ca, Mbp, Prkacb, Prkar1b, Prkcb, Prkce, Prkcg, Prkcz, Psd3, Ptgds, Ptk2b, Ptn, Ptprd, Rab11fip4, Rab3a,
Rab3c, Rab6b, Rap1gap2, Rapgef4, Rasgrp1, Rbfox1, Rgs4, Rgs7bp, Rimbp2, Rims1, Rnf112, Rnf227, Rph3a, Rtn1, Scn2a, Scn2b, Scn8a, Septin3, Septin5, Sez6l2, Sfxn5, Sh3gl2, Shank2, Slc12a5, Slc17a7,
Slc1a2, Gda, Slc6a1, Slc6a17, Snap25, Snap91, Snca, Snhg11, Snn, Snph, Snrpn, Sorbs2, Sort1, Sparcl1, Spock1, Spock2, Sptb, Sptbn2, Srcin1, Srgap3, Stau2, Stmn2, Stmn3, Stx1b, Stxbp1,
Sv2a, Sv2b, Syn2, Synj1, Syp, Syt1, Syt11, Syt7, Tef, Tmem132b, Tmem44, Tmem59l, Tppp, Trank1, Trim9, Tro, Tspan5, Tspan7, Tspyl4, Ttc3, Ttyh1, Tuba4a, Unc13a, Vamp2, Zfp365

Gene set: High-Grade Glibablastoma Vegf-A Blockade GSE107423 2
Study: GSE107423
